halofantrine-3130
Homo sapiens, Harmonizome dataset CMAP Signatures of Differentially Expressed Genes for Small Molecules

Set type: small molecule perturbation
Association: gene-small molecule associations by differential expression of gene following small molecule perturbation
Measurement: gene expression by microarray

Increased expression (99):
- ACSBG2 (acyl-CoA synthetase bubblegum family member 2)
- ACTG2 (actin gamma 2, smooth muscle)
- ACVR1B (activin A receptor type 1B)
- AGPAT3 (1-acylglycerol-3-phosphate O-acyltransferase 3)
- AP5S1 (adaptor related protein complex 5 subunit sigma 1)
- ASPSCR1 (ASPSCR1 tether for SLC2A4, UBX domain containing)
- ATP9A (ATPase phospholipid transporting 9A)
- BTBD18 (BTB domain containing 18)
- BUB1 (BUB1 mitotic checkpoint serine/threonine kinase)
- CACNB2 (calcium voltage-gated channel auxiliary subunit beta 2)
- CAMKMT (calmodulin-lysine N-methyltransferase)
- CARMIL1 (capping protein regulator and myosin 1 linker 1)
- CASZ1 (castor zinc finger 1)
- CCDC71 (coiled-coil domain containing 71)
- CCN3 (cellular communication network factor 3)
- CD36 (CD36 molecule (CD36 blood group))
- CD59 (CD59 molecule (CD59 blood group))
- CDC25C (cell division cycle 25C)
- CILP (cartilage intermediate layer protein)
- CLEC4M (C-type lectin domain family 4 member M)
- COL9A3 (collagen type IX alpha 3 chain)
- COLQ (collagen like tail subunit of asymmetric acetylcholinesterase)
- CRTC1 (CREB regulated transcription coactivator 1)
- CRYBG2 (crystallin beta-gamma domain containing 2)
- CTC1 (CST telomere replication complex component 1)
- CTTN (cortactin)
- DAB2 (DAB adaptor protein 2)
- DDX3X (DEAD-box helicase 3 X-linked)
- EFNA3 (ephrin A3)
- ENG (endoglin)
- EPHB4 (EPH receptor B4)
- F12 (coagulation factor XII)
- FAM76A (family with sequence similarity 76 member A)
- FAS (Fas cell surface death receptor)
- FBXL18 (F-box and leucine rich repeat protein 18)
- FBXO31 (F-box protein 31)
- FN1 (fibronectin 1)
- FUBP1 (far upstream element binding protein 1)
- GCLM (glutamate-cysteine ligase modifier subunit)
- GLG1 (golgi glycoprotein 1)
- GPR15 (G protein-coupled receptor 15)
- GRIK5 (glutamate ionotropic receptor kainate type subunit 5)
- H2BC8 (H2B clustered histone 8)
- HFE (homeostatic iron regulator)
- HMOX1 (heme oxygenase 1)
- HPD (4-hydroxyphenylpyruvate dioxygenase)
- HSPA2 (heat shock protein family A (Hsp70) member 2)
- ITPKA (inositol-trisphosphate 3-kinase A)
- IZUMO4 (IZUMO family member 4)
- KAT2A (lysine acetyltransferase 2A)
- LSM4 (LSM4 homolog, U6 small nuclear RNA and mRNA degradation associated)
- MAP3K12 (mitogen-activated protein kinase kinase kinase 12)
- MAP6D1 (MAP6 domain containing 1)
- MB (myoglobin)
- ME1 (malic enzyme 1)
- MID1 (midline 1)
- MLLT3 (MLLT3 super elongation complex subunit)
- MOB3B (MOB kinase activator 3B)
- MOXD1 (monooxygenase DBH like 1)
- MXD4 (MAX dimerization protein 4)
- NR6A1 (nuclear receptor subfamily 6 group A member 1)
- OGFR (opioid growth factor receptor)
- P2RY6 (pyrimidinergic receptor P2Y6)
- PBRM1 (polybromo 1)
- PBXIP1 (PBX homeobox interacting protein 1)
- PCDH17 (protocadherin 17)
- PDGFRB (platelet derived growth factor receptor beta)
- PFDN6 (prefoldin subunit 6)
- PGAP1 (post-GPI attachment to proteins inositol deacylase 1)
- PIK3CD (phosphatidylinositol-4,5-bisphosphate 3-kinase catalytic subunit delta)
- PLCG1 (phospholipase C gamma 1)
- PLXNB1 (plexin B1)
- POU4F2 (POU class 4 homeobox 2)
- PSD4 (pleckstrin and Sec7 domain containing 4)
- PTPRN2 (protein tyrosine phosphatase receptor type N2)
- RAB6B (RAB6B, member RAS oncogene family)
- RPL10L (ribosomal protein L10 like)
- SFI1 (SFI1 centrin binding protein)
- SLC12A5 (solute carrier family 12 member 5)
- SLC66A1 (solute carrier family 66 member 1)
- SRCAP (Snf2 related CREBBP activator protein)
- SRR (serine racemase)
- STARD5 (StAR related lipid transfer domain containing 5)
- TAF1C (TATA-box binding protein associated factor, RNA polymerase I subunit C)
- TBC1D17 (TBC1 domain family member 17)
- TCP11L1 (t-complex 11 like 1)
- THBS1 (thrombospondin 1)
- TMBIM1 (transmembrane BAX inhibitor motif containing 1)
- TMEM140 (transmembrane protein 140)
- TMT1A (thiol methyltransferase 1A)
- UBOX5 (U-box domain containing 5)
- UNC119 (unc-119 lipid binding chaperone)
- VCX2 (variable charge X-linked 2)
- WWC1 (WW and C2 domain containing 1)
- XIST (X inactive specific transcript)
- ZFP36L2 (ZFP36 like 2 zinc finger CCCH-type)
- ZNF276 (zinc finger protein 276)
- ZNF428 (zinc finger protein 428)
- ZNHIT2 (zinc finger HIT-type containing 2)

Decreased expression (97):
- CDHR2 (cadherin related family member 2)
- RASAL2 (RAS protein activator like 2)
- RANBP17 (RAN binding protein 17)
- ATP7B (ATPase copper transporting beta)
- ZNF234 (zinc finger protein 234)
- IGLL3P (immunoglobulin lambda like polypeptide 3, pseudogene)
- VEGFC (vascular endothelial growth factor C)
- FAABTP (fatty acid amide binding transmembrane protein)
- DNAJC28 (DnaJ heat shock protein family (Hsp40) member C28)
- SMR3A (submaxillary gland androgen regulated protein 3A)
- CORT (cortistatin)
- H1-6 (H1.6 linker histone, cluster member)
- CILK1 (ciliogenesis associated kinase 1)
- H2AC14 (H2A clustered histone 14)
- SPTLC3 (serine palmitoyltransferase long chain base subunit 3)
- SLC35F6 (solute carrier family 35 member F6)
- ZNF574 (zinc finger protein 574)
- HYMAI (hydatidiform mole associated and imprinted)
- UBTD1 (ubiquitin domain containing 1)
- NAG18
- CD69 (CD69 molecule)
- SLC25A23 (solute carrier family 25 member 23)
- TPRA1 (transmembrane protein adipocyte associated 1)
- CENPO (centromere protein O)
- TFAP4 (transcription factor AP-4)
- ZNF44 (zinc finger protein 44)
- GAA (alpha glucosidase)
- TEX15 (testis expressed 15, meiosis and synapsis associated)
- CEP170B (centrosomal protein 170B)
- NPDC1 (neural proliferation, differentiation and control 1)
- KPTN (kaptin, actin binding protein)
- GIT1 (GIT ArfGAP 1)
- EPX (eosinophil peroxidase)
- ZFHX3 (zinc finger homeobox 3)
- ST7L (suppression of tumorigenicity 7 like)
- RCAN3 (regulator of calcineurin 3)
- LOC100131510
- VPS33A (VPS33A core subunit of CORVET and HOPS complexes)
- SPATA1 (spermatogenesis associated 1)
- PDE8B (phosphodiesterase 8B)
- USP5 (ubiquitin specific peptidase 5)
- ST8SIA4 (ST8 alpha-N-acetyl-neuraminide alpha-2,8-sialyltransferase 4)
- TEDC2 (tubulin epsilon and delta complex 2)
- MEFV (MEFV innate immunity regulator, pyrin)
- PACC1 (proton activated chloride channel 1)
- MRAS (muscle RAS oncogene homolog)
- OLR1 (oxidized low density lipoprotein receptor 1)
- CLEC3B (C-type lectin domain family 3 member B)
- SCD5 (stearoyl-CoA desaturase 5)
- BEND5 (BEN domain containing 5)
- GRINA (glutamate ionotropic receptor NMDA type subunit associated protein 1)
- JMJD4 (jumonji domain containing 4)
- RNPEPL1 (arginyl aminopeptidase like 1)
- POLH (DNA polymerase eta)
- TUT1 (terminal uridylyl transferase 1, U6 snRNA-specific)
- PLCL1 (phospholipase C like 1 (inactive))
- BEST1 (bestrophin 1)
- CNR2 (cannabinoid receptor 2)
- LOC100286895 (cell division cycle 27 homolog pseudogene)
- NCS1 (neuronal calcium sensor 1)
- PTPN13 (protein tyrosine phosphatase non-receptor type 13)
- H3C8 (H3 clustered histone 8)
- ATP6V0E2 (ATPase H+ transporting V0 subunit e2)
- CIC (capicua transcriptional repressor)
- JAM2 (junctional adhesion molecule 2)
- CHST7 (carbohydrate sulfotransferase 7)
- TAS2R1 (taste 2 receptor member 1)
- NOD2 (nucleotide binding oligomerization domain containing 2)
- ALDH8A1 (aldehyde dehydrogenase 8 family member A1)
- RNF25 (ring finger protein 25)
- PRF1 (perforin 1)
- PCDHGA10 (protocadherin gamma subfamily A, 10)
- DGAT1 (diacylglycerol O-acyltransferase 1)
- CDKL1 (cyclin dependent kinase like 1)
- ZNF862 (zinc finger protein 862)
- LY6E (lymphocyte antigen 6 family member E)
- CYP17A1 (cytochrome P450 family 17 subfamily A member 1)
- NXPH4 (neurexophilin 4)
- CPEB3 (cytoplasmic polyadenylation element binding protein 3)
- STEAP1 (STEAP family member 1)
- WNT16 (Wnt family member 16)
- SIK1 (salt inducible kinase 1)
- TMC5 (transmembrane channel like 5)
- KIT (KIT proto-oncogene, receptor tyrosine kinase)
- HCAR3 (hydroxycarboxylic acid receptor 3)
- FLT4 (fms related receptor tyrosine kinase 4)
- TRAF1 (TNF receptor associated factor 1)
- FARP2 (FERM, ARH/RhoGEF and pleckstrin domain protein 2)
- EPHA4 (EPH receptor A4)
- MYBPH (myosin binding protein H)
- GPR3 (G protein-coupled receptor 3)
- FGF22 (fibroblast growth factor 22)
- TRAF2 (TNF receptor associated factor 2)
- GCH1 (GTP cyclohydrolase 1)
- RNF126P1 (ring finger protein 126 pseudogene 1)
- TIGD6 (tigger transposable element derived 6)
- LOC157562
